Organism: Homo sapiens
Source: ChEA3 benchmark signatures
Content: genes that go up after a single transcription factor is knocked out, knocked down or overexpressed (GEO study)

Genes (279):
FCRLB, COX6C, RPS9, ISCU, NDUFB3, MRPS33, ATP5F1C, SYNGR2, CD70, LASP1, HLA-B, CDC123, BLOC1S2, SASH3, GABARAP, TMSB10, COX6B1, SEC11A, HINT1, TSPAN13, SSR2, NDUFB8, RPL12, RPL26L1, HLA-DRB1,
CCL4, LINC00621, CHCHD2, TOMM7, NCF1C, LAMTOR5, ROMO1, CHI3L2, MIR155HG, NOP10, CS, ATP5PB, TMSB4X, MMADHC, FDFT1, TNFAIP3, RPL36, SNHG29, SRGN, GRN, RNASEK, SLC2A6, ACTB, BOLA3, ITPA,
HLA-DMB, NDUFS3, RPL15, PSMB10, RPL13AP6, GPX1, VAMP8, MAGED1, CHCHD10, ACTG1, RPL24, CYB561A3, HVCN1, RPLP1, TRIAP1, TSPY4, RPS3A, SNX10, RPL29, SEC61B, PARP1, TAP1, SPCS1, CD72, CRYBG1,
S100A4, ARHGDIB, PSMB9, B2M, RPS8, UXT, LSM7, PRDX2, UFC1, ID2, COMMD8, GTF3C6, DAD1, CCNG1, CAMP, SEC31B, TIMM10, P2RY8, MYL6, CSK, CD24, ARPC3, BST2, MFSD1, SSR3,
RPL4, PSMB8, SLIRP, TMED9, ATP6V1F, HLA-C, RABAC1, HMGN4, COXFA4, RPL19, RPL39, HLA-DRA, NAA38, CDIPT, IFI30, VPREB3, EBI3, TOP1, RPS21, RPS2, NDUFA1, AP3S1, GSTP1, NDUFA13, ALOX5AP,
ARL6IP5, MICOS10, CD40, CD48, RPS7, CD58, SLC25A5, TRAPPC5, EIF3H, LY86, FTH1P5, NDUFS2, PPIB, HSD17B10, PSMA1, TLR10, PLEK, SNRPB, SMIM14, POLR2F, SLC25A6, RPS27L, MIR1244-3, CHCHD1, NDUFB5,
SNRPG, RPS27, RFK, HLA-A, RPL3, NDUFA12, NDUFC1, RPL36AL, CTSH, NDUFA3, NDUFB1, ELOB, SF3B5, IFNGR1, ATP5F1A, CCL3, HLA-DMA, ATP5PD, CORO1A, PSMB6, COTL1, DDOST, HLA-F, PALM2AKAP2, HLA-DPA1,
COX4I1, CFL1, DDIT4, NFKBIA, TCL1A, CREG1, UQCR11, RHOG, PFN1, NDUFB10, H3P6, VBP1, HLA-DQA1, MYL12A, CCDC167, ACTR3, ISG15, UBL5, PIK3AP1, IL10RA, NDUFB2, ATOX1, EIF2A, RPL14, RPL5,
TMEM230, PIK3CD, OST4, CD83, ATP5MF, UQCRH, ZFAS1, NAXE, GRHPR, GHITM, PPA1, NDUFA11, ATP5MC3, GGCT, NDUFS6, LAMTOR1, ATP5MC1, RPL22L1, COX7C, TMA7, HIGD2A, CD79A, NDUFS5, HLA-DRB5, FCGR2B,
UQCRC1, TYW3, ZNF593, POLR2L, RPS14P3, SNRNP25, DBI, BOLA2, PSME2, VDAC2, RPS19, PDCD2L, DYNLL1, PSME1, CCL22, PSMB1, COPS9, NFKBIE, EPB41L4A-AS1, MARCKSL1, ATP5MG, PDLIM1, PFDN5, MKNK2, NME1,
CLIC1, ATP6V0B, COX8A, RPL6, PTMA, SRSF9, NCF1, MRPS24, UQCR10, ID3, MDH1, SMIM26, RPL22, RPS28, ATP5F1E, ARHGEF3, PEBP1, LSM6, RFTN1, CD52, RPS19BP1, UCP2, CRYZ, MRPL9, UQCRQ,
OCIAD2, UQCRB, COMMD6, TMEM258

Experiment: FOXP1 OE HUMAN GSE51382 CREEDSID GENE 1434 UP
